# CPC014 VCAP 24H-ei-148-10.0

Organism: Homo sapiens
Source: Enrichr library LINCS L1000 Chem Pert
Set type: genes differentially expressed after treatment with a drug or compound
Resource: https://clue.io/

Up-regulated or higher (49):
- ACTB (actin beta)
- ACTL7A (actin like 7A)
- ADCK2 (aarF domain containing kinase 2)
- ADRA2A (adrenoceptor alpha 2A)
- AGPAT2 (1-acylglycerol-3-phosphate O-acyltransferase 2)
- AKT1 (AKT serine/threonine kinase 1)
- APAF1 (apoptotic peptidase activating factor 1)
- APOE (apolipoprotein E)
- ARHGEF18 (Rho/Rac guanine nucleotide exchange factor 18)
- ASS1 (argininosuccinate synthase 1)
- ATP6V0E1 (ATPase H+ transporting V0 subunit e1)
- BLCAP (BLCAP apoptosis inducing factor)
- BTD (biotinidase)
- C12orf43 (chromosome 12 open reading frame 43)
- CAPN10 (calpain 10)
- CCDC144A (coiled-coil domain containing 144A)
- CCR1 (C-C motif chemokine receptor 1)
- CDKN2D (cyclin dependent kinase inhibitor 2D)
- CEP72 (centrosomal protein 72)
- CEP85 (centrosomal protein 85)
- CLCN7 (Cl-/H+ antiporter 7)
- CLU (clusterin)
- COL2A1 (collagen type II alpha 1 chain)
- CRTAP (cartilage associated protein)
- DTNA (dystrobrevin alpha)
- ENSA (endosulfine alpha)
- EPS15 (epidermal growth factor receptor pathway substrate 15)
- ETF1 (eukaryotic translation termination factor 1)
- GNAT1 (G protein subunit alpha transducin 1)
- GRK6 (G protein-coupled receptor kinase 6)
- GYG2 (glycogenin 2)
- HAVCR1 (hepatitis A virus cellular receptor 1)
- HSPA1L (heat shock protein family A (Hsp70) member 1 like)
- IFT81 (intraflagellar transport 81)
- IGHM (immunoglobulin heavy constant mu)
- KCTD14 (potassium channel tetramerization domain containing 14)
- LHFPL6 (LHFPL tetraspan subfamily member 6)
- MFNG (MFNG O-fucosylpeptide 3-beta-N-acetylglucosaminyltransferase)
- MIA2 (MIA SH3 domain ER export factor 2)
- NEMP1 (nuclear envelope integral membrane protein 1)
- PIN1P1 (peptidylprolyl cis/trans isomerase, NIMA-interacting 1 pseudogene 1)
- PLS1 (plastin 1)
- PPM1G (protein phosphatase, Mg2+/Mn2+ dependent 1G)
- PSORS1C2 (psoriasis susceptibility 1 candidate 2)
- SKIC2 (SKI2 subunit of superkiller complex)
- SPTAN1 (spectrin alpha, non-erythrocytic 1)
- SRCAP (Snf2 related CREBBP activator protein)
- TGFB2 (transforming growth factor beta 2)
- TJP1 (tight junction protein 1)

Down-regulated or lower (36):
- EED (embryonic ectoderm development)
- RAI14 (retinoic acid induced 14)
- CCT3 (chaperonin containing TCP1 subunit 3)
- TGFBR2 (transforming growth factor beta receptor 2)
- ATP6V1D (ATPase H+ transporting V1 subunit D)
- CNOT4 (CCR4-NOT transcription complex subunit 4)
- ADGRB3 (adhesion G protein-coupled receptor B3)
- SNTB2 (syntrophin beta 2)
- LYRM1 (LYR motif containing 1)
- OPLAH (5-oxoprolinase, ATP-hydrolysing)
- ASGR2 (asialoglycoprotein receptor 2)
- HOXA5 (homeobox A5)
- SHB (SH2 domain containing adaptor protein B)
- HFE (homeostatic iron regulator)
- SEC61A2 (SEC61 translocon subunit alpha 2)
- CRYBB1 (crystallin beta B1)
- PGRMC1 (progesterone receptor membrane component 1)
- AKAP9 (A-kinase anchoring protein 9)
- ANXA11 (annexin A11)
- ASGR1 (asialoglycoprotein receptor 1)
- DUSP4 (dual specificity phosphatase 4)
- APC2 (APC regulator of Wnt signaling pathway 2)
- CGA (glycoprotein hormones, alpha polypeptide)
- EFCAB14 (EF-hand calcium binding domain 14)
- SNCA (synuclein alpha)
- ELOVL1 (ELOVL fatty acid elongase 1)
- JMJD6 (jumonji domain containing 6, arginine demethylase and lysine hydroxylase)
- RBM15B (RNA binding motif protein 15B)
- CDC25A (cell division cycle 25A)
- CCR9 (C-C motif chemokine receptor 9)
- MYL9 (myosin light chain 9)
- PAGR1 (PAXIP1 associated glutamate rich protein 1)
- CDC42 (cell division cycle 42)
- ELP1 (elongator acetyltransferase complex subunit 1)
- RFX5 (regulatory factor X5)
- BRCA2 (BRCA2 DNA repair associated)
